Organism: Homo sapiens
Source: Harmonizome dataset Carcinogenome Chemical Perturbation Carcinogenicity Signatures
Set type: small molecule perturbation
Association: gene-small molecule perturbation associations by differential expression of gene following small molecule perturbation
Measurement: gene expression by L1000 assay

Increased expression (17):
- ABCC5 (ATP binding cassette subfamily C member 5)
- NR3C1 (nuclear receptor subfamily 3 group C member 1)
- KCNK1 (potassium two pore domain channel subfamily K member 1)
- SMARCD2 (SWI/SNF related BAF chromatin remodeling complex subunit D2)
- CHMP6 (charged multivesicular body protein 6)
- ADRB2 (adrenoceptor beta 2)
- CIAO3 (cytosolic iron-sulfur assembly component 3)
- ANO1 (anoctamin 1)
- HDGFL3 (HDGF like 3)
- RELB (RELB proto-oncogene, NF-kB subunit)
- NUDT9 (nudix hydrolase 9)
- EPHA3 (EPH receptor A3)
- PMM2 (phosphomannomutase 2)
- GPER1 (G protein-coupled estrogen receptor 1)
- ST3GAL5 (ST3 beta-galactoside alpha-2,3-sialyltransferase 5)
- VTA1 (vesicle trafficking 1)
- PEX11A (peroxisomal biogenesis factor 11 alpha)

Decreased expression (17):
PCNA RAI14 ZMIZ1 POLR2I HERPUD1 ISOC1 FASTKD5 FIS1 CDC20 DDX3Y PPP2R5E IARS2 PKIG ID2 SNX11 KCNK5 TENT4A

Gene set: CRCGN014_HEPG2_24H:J05
(3s,16r,17s)-17-acetyl-3-hydroxy-10,13-dimethyl-2,3,4,7,8,9,10,11,12,13,14,15,16,17-tetradecahydro-1h-cyclopenta[a]phenanthrene-16-carbonitrile 21.08 um perturbation at 24 h in HEPG2 (Carcinogenome)
